ETC-206_NCI-H2122
Homo sapiens, Harmonizome dataset Tahoe Therapeutics Tahoe 100M Perturbation Atlas

ETC-206 perturbation in NCI-H2122 cell line (Tahoe Therapeutics)

Set type: drug perturbation
Association: gene-drug perturbation associations by differential expression of gene following drug perturbation
Measurement: gene expression by RNA-seq

Increased expression (100):
KYNU PLAUR TXNRD1 KATNBL1 CEMIP MYOF EGFR DOCK4 HSP90AA1 MDM2 BAZ1A LAMB3 GPC6 HS6ST3 INPP4B MMAB NALF1 IGF1R CXCL8 HIVEP2 INTS6 AFF1 EXT1 CEP350 MAP4K4
VGF ADAR GPHN CLIP1 LAMA4 DSCAM KMT2A AHNAK LAMC2 DYNC1H1 ANKLE2 TUSC3 NIPBL DYNC2I1 VGLL3 MAST4 CAMK1D BCAR3 WDR59 ERGIC2 STEAP4 NFKBIZ MYH9 ERO1A EIF5B
AMPD3 SLC6A14 SAMD9 RAD51B NHSL1 RCOR1 VTI1A SMAP1 TANC2 FTL CUL4A HSPD1 PDE10A VEGFA UBN2 SEPTIN9 HELZ NBEA RNF149 CSDE1 LRRFIP2 PMAIP1 MYSM1 HSD17B12 LYN
NABP1 TNKS TAF1 MYO5B RBM47 EFNA5 GLS2 SLIT2 KMT2E VCL NFKB1 WWC1 BTBD7 STXBP5 MYO10 PPP1R12A KIAA1217 DUSP16 ARFGEF2 ELOF1 RORA MED13L ABI1 BAZ1B KCNH8

Decreased expression (100):
- IGF2 (insulin like growth factor 2)
- CD55 (CD55 molecule (Cromer blood group))
- FN1 (fibronectin 1)
- PITPNC1 (phosphatidylinositol transfer protein cytoplasmic 1)
- SEMA3C (semaphorin 3C)
- GAPDH (glyceraldehyde-3-phosphate dehydrogenase)
- ANXA2 (annexin A2)
- TBC1D8 (TBC1 domain family member 8)
- ATOSA (atos homolog A)
- TMSB10 (thymosin beta 10)
- CDH13 (cadherin 13)
- IGFBP3 (insulin like growth factor binding protein 3)
- DST (dystonin)
- MUC16 (mucin 16, cell surface associated)
- TM4SF1 (transmembrane 4 L six family member 1)
- NDRG1 (N-myc downstream regulated 1)
- GBE1 (1,4-alpha-glucan branching enzyme 1)
- QKI (QKI, KH domain containing RNA binding)
- TMEM165 (transmembrane protein 165)
- PDIA3 (protein disulfide isomerase family A member 3)
- ARHGEF4 (Rho guanine nucleotide exchange factor 4)
- GPCPD1 (glycerophosphocholine phosphodiesterase 1)
- AGAP1 (ArfGAP with GTPase domain, ankyrin repeat and PH domain 1)
- ADAMTS6 (ADAM metallopeptidase with thrombospondin type 1 motif 6)
- ASH1L (ASH1 like histone lysine methyltransferase)
- P4HA1 (prolyl 4-hydroxylase subunit alpha 1)
- RPS6 (ribosomal protein S6)
- PARD6B (par-6 family cell polarity regulator beta)
- ESYT2 (extended synaptotagmin 2)
- ZSWIM6 (zinc finger SWIM-type containing 6)
- FNIP1 (folliculin interacting protein 1)
- ACTG1 (actin gamma 1)
- SERPINE1 (serpin family E member 1)
- COPA (coat protein complex I subunit alpha)
- MYO9A (myosin IXA)
- GFPT1 (glutamine--fructose-6-phosphate transaminase 1)
- TPM4 (tropomyosin 4)
- KTN1 (kinectin 1)
- S100A11 (S100 calcium binding protein A11)
- RAB11FIP1 (RAB11 family interacting protein 1)
- SLMAP (sarcolemma associated protein)
- MARCHF3 (membrane associated ring-CH-type finger 3)
- NEBL (nebulette)
- CEACAM6 (CEA cell adhesion molecule 6)
- HERC4 (HECT and RLD domain containing E3 ubiquitin protein ligase 4)
- MBD5 (methyl-CpG binding domain protein 5)
- CEACAM5 (CEA cell adhesion molecule 5)
- TRA2A (transformer 2 alpha homolog)
- HSPA5 (heat shock protein family A (Hsp70) member 5)
- ASPH (aspartate beta-hydroxylase)
- ITCH (itchy E3 ubiquitin protein ligase)
- GNAS (GNAS complex locus)
- CHD1 (chromodomain helicase DNA binding protein 1)
- MXD1 (MAX dimerization protein 1)
- SLC25A37 (solute carrier family 25 member 37)
- AKAP13 (A-kinase anchoring protein 13)
- NCOR2 (nuclear receptor corepressor 2)
- LMO7 (LIM domain 7)
- OGA (O-GlcNAcase)
- PSD3 (pleckstrin and Sec7 domain containing 3)
- TAX1BP1 (Tax1 binding protein 1)
- ZCCHC7 (zinc finger CCHC-type containing 7)
- CBFA2T2 (CBFA2/RUNX1 partner transcriptional co-repressor 2)
- RND3 (Rho family GTPase 3)
- ATXN1 (ataxin 1)
- GTF2IRD1 (GTF2I repeat domain containing 1)
- ERN1 (endoplasmic reticulum to nucleus signaling 1)
- STC1 (stanniocalcin 1)
- PTPRJ (protein tyrosine phosphatase receptor type J)
- MCU (mitochondrial calcium uniporter)
- FBXL17 (F-box and leucine rich repeat protein 17)
- ANKHD1 (ankyrin repeat and KH domain containing 1)
- RPL31 (ribosomal protein L31)
- KRT19 (keratin 19)
- RB1CC1 (RB1 inducible coiled-coil 1)
- USP9X (ubiquitin specific peptidase 9 X-linked)
- N4BP2L2 (NEDD4 binding protein 2 like 2)
- KLHL24 (kelch like family member 24)
- HECTD4 (HECT domain E3 ubiquitin protein ligase 4)
- SBF2 (SET binding factor 2)
- S100A9 (S100 calcium binding protein A9)
- LPP (LIM domain containing preferred translocation partner in lipoma)
- CDK13 (cyclin dependent kinase 13)
- KANSL1 (KAT8 regulatory NSL complex subunit 1)
- MRPS6 (mitochondrial ribosomal protein S6)
- PPP3CA (protein phosphatase 3 catalytic subunit alpha)
- PDLIM5 (PDZ and LIM domain 5)
- DSG2 (desmoglein 2)
- RUNX1 (RUNX family transcription factor 1)
- ANKRD17 (ankyrin repeat domain 17)
- BNIP3L (BCL2 interacting protein 3 like)
- EIF1 (eukaryotic translation initiation factor 1)
- NEDD4L (NEDD4 like E3 ubiquitin protein ligase)
- PRDM1 (PR/SET domain 1)
- ATP2C2 (ATPase secretory pathway Ca2+ transporting 2)
- SF3B1 (splicing factor 3b subunit 1)
- RPL15 (ribosomal protein L15)
- CNKSR3 (CNKSR family member 3)
- NBEAL1 (neurobeachin like 1)
- PARP4 (poly(ADP-ribose) polymerase family member 4)
